Increased/decreased resistance to virus in Vero-E6|VERO C1008, Virus: MERS-CoV
Chlorocebus sabaeus, BioGRID ORCS

A custom mini-pool library was used that targeted 1,331 SARS-CoV-2 interactome proteins to screen for factors that impact virus-induced cell death. The viral screen identified genes that confer resistance (pro-viral) or sensitization (anti-viral) when targeted by sgRNAs. These are indicated by a positive Z-score for enrichment (pro-viral genes knocked out) or depletion (anti-viral genes knocked out), respectively, with a conservative significance threshold of  FDR =< 0.001.

Cells: Vero-E6|VERO C1008 (African green monkey kidney cell line)
Setup: Virus Exposure, 7 Days, Virus: MERS-CoV
Phenotype: response to virus
Library: CRISPRn Targeted Library (Flynn, 2021) (CRISPRn, knockout, Cas9)
Format: Pool, positive and negative selection
Genes scored: 1345
Analysis: Delta Z scores
Hit criterion: Score.1 (Z-score) < 0.0 AND Score.2 (FDR) <= 0.001 OR Score.1 (Z-score) > 0.0 AND Score.2 (FDR) <= 0.001
Study: Flynn RA (2021), PMID 33743211

Hits (596):
DPP4, CTSL, NF2, SMARCA4, SLC30A1, PCNA, CNOT11, NUFIP2, ADAR, NHERF1, MBNL1, PTBP1, TCERG1, RAB6A, ZC3H15, ZFR, AIP, EIF3J, DRG1, HIBCH, AHCY, GPI, TUBB6, PQBP1, NIPSNAP2,
TPM3, IDH1, FAM50A, GIGYF2, DERL2, ATXN2L, HNRNPH2, CKM, SPATS2L, LUC7L2, THRAP3, STRBP, TPM4, TBCE, AHSA1, ME2, KRT73, VIM, PDS5A, S100P, HNRNPK, HNRNPC, UPP1, ELMOD2, FLII,
RBM14, SET, GNB1, NDUFA12, CAP1, HSP90AB1, HNRNPLL, TMEM40, DNAJB1, RCOR2, LARP4B, SSB, ATXN10, LOC103225480, ACLY, RPL23, SF3B2, AQR, SNRPE, PEBP1, JPT2, CHCHD2, PNP, PRMT1, CNOT1,
SRSF10, CLIC4, DPYSL2, PAICS, RPL5, GCLM, DHX38, RPS8, CHORDC1, PVALB, PGAM2, RPS5, PSMD14, H1-3, RPS2, HSD17B4, SERBP1, YWHAG, PSMC3, YTHDF3, DUT, RPL4, DDX6, SRP14, SMG6,
SNU13, CALM3, DDX50, RCC2, ACTR3, RBM25, USP10, NCOA5, XRCC5, GDI1, IGF2BP2, LOC103231480, IGF2BP3, GSK3B, TUBB2A, ARF3, ERP44, RPL10A, TUBB8, RAB1A, KRT78, MSH6, CSRP1, RPS3, TAF15,
LOC103219957, PPP1CA, PSAT1, OLA1, PSME1, GDI2, PSMD5, SNW1, PRRC2A, LARS1, ETF1, PDLIM1, PYGM, 103246973, FKBP11, CCT7, AGR2, PSMD13, DNM2, MYOF, TARS2, CNN3, SRSF5, DBNL, RBBP7,
TSLIG3B, DSC3, HSPA4, CNDP2, NAPG, TIA1, ALAS1, VASP, ESYT1, LOC103231469, RPS18, SUMO2, LGALS7, CDK1, TUBB3, HNRNPA0, NANS, EIF3L, MYADM, RPS3A, BCKDHB, KIF2C, CPSF1, MAPK1, RBMXL1,
RANGAP1, PCYT2, TUBB, PSMG1, ACTR1A, PNN, TES, APOBEC3B, SNRNP70, NMT1, RHOA, DDOST, LOC103238357, 103228777, PNO1, METAP2, RPLP0, NUDT21, AARS1, FAM120A, AKAP8, ATP5PD, TUBB2B, RBM22, CPSF6,
RPL21, PLIN2, CKAP5, RPL19, CSTF2, CPSF4, CRNKL1, POF1B, PDIA4, SARS2, ATPAF2, UBR4, CCT4, SMC2, NME6, PSMD2, SMS, HSPH1, CRYZ, MYBPC2, AIMP1, MRPL39, ACAA2, MIPEP, DCD,
APOBEC3G, SRSF7, ARL1, TXNL1, LMNA, RUVBL2, NPM1, PRP4K, BIN1, PTCD3, NDUFAF3, PSMA1, NACA, AP3M1, LMNB1, SERPINH1, STT3A, CCAR2, ATP5F1A, SRSF4, AP1G1, HSD17B10, PAFAH1B3, DAD1, PAIP1,
BLMH, ADSL, RPL18A, GATB, DERA, HACD3, DDI2, MRPL37, RPL9, RPS16, COPG1, RAB10, H1-2, CPNE3, ARPC4, ILF3, EEF1A1, PSMA4, DDX42, PSMD3, TRMT112, SIRT3, SRP72, EIF3B, PHB2,
ABHD10, KHDRBS1, QARS1, EEF2, SCAF8, RPS20, PRPF40A, SRSF12, MAGOHB, CLUH, PSMB1, TXN, CLIC1, MAP2K2, PARK7, HNRNPDL, NDUFS2, RPS9, ZSWIM8, TMEM33, NUCLEOLIN, RARS2, RPL28, AASDHPPT, LIN28B,
KRT18, MRPS5, DDX1, PGD, WDR1, HARS2, XRN2, PYCR2, AGO2, ALYREF, ERAL1, DHX15, RPL6, MCM7, BTF3, RAB11A, RUVBL1, EIF4H, SLC25A1, NUP43, OXSM, EIF3C, KPNA2, RPL8, PIN4,
MAP1B, MRPL11, H3C15, BCAT2, TRIM28, EIF3I, WARS1, SMARCA5, IDI1, PSMD7, GMPS, PDCD6IP, ATP2A2, PRKRA, CHMP4B, CSTF3, TGM2, RTCA, TWF1, ZC3H4, EIF4A3, TKT, PAPOLA, MICALL1, SSR3,
FIP1L1, ALDH7A1, PRPS2, RNY4, RBM15, PIP, MVK, NUDC, DHX9, TRMT10C, RPL7A, SF3B3, EIF3H, SLC25A3, CSDE1, RBMS1, RPS19, LOC103230584, ARIH2, PRKAR2A, EIF5A, TXNRD1, RPA1, RPL37A, USP5,
LOC103238262, ATIC, IST1, LOC103225268, RNY3, ARCN1, RNPS1, MVD, TIPRL, RPS6, DARS1, MDN1, CYB5B, GPKOW, ACIN1, EDC4, NONO, XRCC6, MCM6, PRKAR1A, C1QBP, RPS23, EWSR1, VARS1, SNRPD3,
EIF4G3, DDX21, RAVER1, MRPS26, RHOC, HBS1L, RBFOX2, ARHGAP23, ILF2, MSI2, CDK6, PGK1, CLTC, IPO7, RPL24, SFPQ, GEMIN5, USP14, RBBP4, PSMB3, SRSF11, RAN, PPP2R1A, SEC22B, CHMP2A,
EIF3F, STX7, SYNCRIP, LRBA, DCTN2, PPA1, PPP1R7, SAE1, TRIM25, SF1, TOMM70, EFTUD2, SSBP1, DTYMK, UGP2, MRPL24, QRSL1, FXR1, RPS4X, HNRNPH3, RARS1, KIF2A, SYMPK, PUM1, MAT2A,
DLST, FARSB, HNRNPM, DNLZ, CSTF1, EPRS1, ABCF1, CAPZB, UMPS, LRRC47, SNRNP200, RBM45, SEC63, IPO9, UBE2M, RPS25, NSFL1C, MARS1, LDHB, TUBA1A, MAGOH, NSUN4, RPN1, PFN1, DNMT1,
PA2G4, LOC103216195, DDX18, CSK, G6PD, RACK1, SRSF6, TMED10, DNAJC9, VTA1, RPL7, CCT2, ACTN4, EEF1E1, COASY, OTUB1, PARP1, RPS11, RAD23B, DYNLL1, COPA, TBCD, ADRM1, PCBP1, RTCB,
RPS27A, PSMA7, PKN2, MCM4, BUB3, UHRF1, FDPS, RPN2, PELO, RNY1, EIF4E, EIF6, XAB2, U2AF1, SMG8, TCP1, NAA15, UBA1, NARS1, ERH, RBM8A, BZW1, CDC40, PSMD4, MCM3,
METAP1, EIF1AX, DDRGK1, HELZ, RPL34, HNRNPU, CAND1, GARS1, CCT3, RPL12, LARP1, EIF4G1, SF3B4, PSMA6, SNRPD1, YBX1, SRSF1, EIF3A, RPS28, CNOT2, PSMB5, DDX5, TARDBP, RPS13, FKBP1A,
UBE2N, PRPF8, PSMA3, MTREX, RPL11, AP1M1, XPO1, VCP, VCL, CAD, GSPT1, PSME3, FEN1, BAZ1A, CTPS1, TPI1, UBA5, SNRPD2, CDK2, PSMC2, WDR33, RPS17, EIF2S1, CPSF2, MTOR,
PPP4C, PABPC1, SF3B1, WBP11, HMGCS1, P4HB, HSPA5, EIF2S3, GFPT1, PSMD12, PSMC4, SRSF3, MCM5, UBA2, TUBA1B, ELAVL1, PSMC5, SARNP, RPL13, USP7, MATR3
